# Epirubicin (hydrochloride)_KATO III

Organism: Homo sapiens
Source: Harmonizome dataset Tahoe Therapeutics Tahoe 100M Perturbation Atlas
Set type: drug perturbation
Association: gene-drug perturbation associations by differential expression of gene following drug perturbation
Measurement: gene expression by RNA-seq

Epirubicin (hydrochloride) perturbation in KATO III cell line (Tahoe Therapeutics)

Increased expression (100):
RPS6, HSP90AA1, FTH1, RPS2, GAPDH, CEACAM5, HSP90AB1, RPS12, TOP2A, MKI67, HSPA8, RPS3, NFE2L1, ARL6IP1, RPL4, TPI1, EEF1A1, ANLN, RPS17, TPM3, RPL37A, TUBA1B, S100A11, RPS8, RPL21,
NPM1, VIM, SRRM2, CALM2, CEACAM1, PPP1R15A, RPL18, PCBP2, ERRFI1, POLR2A, RPL28, EEF2, EEF1G, TNS4, MUC1, BCL9L, PGAM4, CCNL1, FLNA, HMGB2, RPL11, PAPOLA, BRD4, FANCI, SET,
ITGB4, TMA7, CENPF, NUCKS1, YBX1, NARS1, HMGN2, SERPINE1, FAM13A, UBE2C, AKAP12, RIOK3, PHLDA1, RPS7, PNN, ATF4, RPL10A, TPX2, RPL17-C18orf32, WASL, HADHA, TMF1, SMAD3, EFCAB14, MACF1,
RPL35, BCLAF1, SRRM1, PPP2R5C, SF3A1, DHX40, RPL12, SLC7A5, KDM5C, LSR, RPS27, MEA1, NACA, AP2M1, AP2B1, EGR1, HDGF, PABPC1, EIF4H, WBP11, MYH9, MUC5AC, RPLP2, YWHAG, EIF2A

Decreased expression (100):
GMDS HSPA5 HSP90B1 GFPT1 LMO7 PDIA3 FGFR2 NPSR1 EMP1 ANXA2 PGK1 TPT1 CEMIP MAML2 SLC7A11 TBL1XR1 TMEM123 CD2AP AGR2 RPL35A TMC5 PTPRK SCD AHR FAT1
SPTBN1 TNIK CANX HNRNPA2B1 CDK6 HLA-E ATF5 EHBP1 TMSB10 RAB1A ARHGAP32 EPCAM RPLP1 SH3RF1 ITGA6 SPDYA PHF14 SLC38A1 S100A6 P4HB WDR45B IARS1 RAB7A CTNNB1 SAMD12
RNF213 MECOM POF1B LPP NF1 SLC25A36 FOXP1 YWHAZ HLA-C ATF7IP2 EIF2AK2 MTUS1 ERO1A AHNAK RPS24 PARP14 ACTN4 DIAPH2 RUNX1 SIK3 ACACA COBL RRBP1 AOPEP KRT8
CEMIP2 AGAP1 LOC112694756 ARFGEF2 S100A10 LRBA IMMP2L CD55 POTEF MSI2 ZCCHC7 TCF12 RALGAPA2 FBXO11 KRT18 ASNS MORF4L2 BTBD9 RPL23 SYNE2 ABLIM1 CUX1 MCU PTPN12 PRKCA
